Set: CPC019 VCAP 24H-BRD-K33720404-10.0
Species: Homo sapiens
Database: Enrichr library LINCS L1000 Chem Pert
Set type: genes differentially expressed after treatment with a drug or compound
Resource: https://clue.io/

Up-regulated or higher (24):
- ADH5 (alcohol dehydrogenase 5 (class III), chi polypeptide)
- AKT1 (AKT serine/threonine kinase 1)
- ASB4 (ankyrin repeat and SOCS box containing 4)
- ASPN (asporin)
- ASRGL1 (asparaginase and isoaspartyl peptidase 1)
- CALHM2 (calcium homeostasis modulator family member 2)
- CALM1 (calmodulin 1)
- CDHR1 (cadherin related family member 1)
- CDKN2D (cyclin dependent kinase inhibitor 2D)
- CLCNKB (chloride voltage-gated channel Kb)
- CPA4 (carboxypeptidase A4)
- CRYGA (crystallin gamma A)
- CRYGB (crystallin gamma B)
- DPF2 (double PHD fingers 2)
- FTSJ1 (FtsJ RNA 2'-O-methyltransferase 1)
- GOLGA2 (golgin A2)
- HADHB (hydroxyacyl-CoA dehydrogenase trifunctional multienzyme complex subunit beta)
- MTMR7 (myotubularin related protein 7)
- NCR3 (natural cytotoxicity triggering receptor 3)
- PPP2R5D (protein phosphatase 2 regulatory subunit B'delta)
- RBM15B (RNA binding motif protein 15B)
- RRP8 (ribosomal RNA processing 8)
- SNCA (synuclein alpha)
- UTP25 (UTP25 small subunit processome component)

Down-regulated or lower (7):
BAHCC1, CLEC16A, CTDP1, DLEC1, DTNB, KIF18B, NPAS1
